REST SHRNA C2 HUMAN GSE90068 PBPA RNASEQ DOWN
Homo sapiens, ChEA3 benchmark signatures

Content: genes that go down after a single transcription factor is knocked out, knocked down or overexpressed (GEO study)

Genes (294):
ACTA2, ACTB, ACTG1, ACTN1, ACTN4, ACTR3, ADAM10, ADAM12, ADAMTS1, ADAMTS5, AHNAK, AKAP12, AKAP13, AKR1C1, ALDH1A1, ANGPTL2, ANO6, ANTXR1, ANXA2, AP2B1, APLP2, ARHGEF12, ARID5B, ASAP1, ATP2B1,
ATXN1, AXL, B2M, BDKRB2, BGN, BICC1, BMPR2, BNIP3L, CACNA1H, CALD1, CANX, CAPN2, CAV1, CCNG1, CD164, CD44, CDC50A, CEMIP, CFL1, CHD3, CHRM2, CHST3, CITED2, CLDN11, CLIC4,
CLMP, CNOT1, COL12A1, COL14A1, COL3A1, COL4A1, COL4A2, COL8A1, CRIM1, CRTAP, CSDE1, CSNK1A1, CSRP1, CTSB, CTSD, CUX1, CYBRD1, DAB2, DAZAP2, DDR2, DHCR24, DKK1, DKK3, DLEC1, DOCK1,
DRAM1, DST, DSTN, DYNC1H1, ECE1, EEF1A1, EEF2, EGR1, EHD2, EIF3L, EIF4B, EIF4G2, EPAS1, ERAP2, ERBIN, EXT1, F2R, FADS1, FADS2, FAM120A, FAP, FARP1, FAT4, FBLN1, FBLN5,
FERMT2, FGF7, FHL2, FILIP1L, FLNA, FLNB, FOXL2NB, FRMD6, FTL, GABARAP, GJA1, GNAQ, GNG12, GPNMB, GREM1, GRIN2A, GRN, H3-3A, HDLBP, HUWE1, IGF1R, IGFBP7, IL6ST, IQGAP1, IRAG1,
IRS1, ITGA11, ITGA6, ITGAV, ITGB1, ITGB3, JAZF1, JUP, KANK2, KAT6B, KRT19, KRT34, L1CAM, LAMA1, LAMP2, LAPTM4A, LASP1, LEPR, LEPROT, LGALS1, LGALS3BP, LIMS1, LITAF, LOX, LPP,
LTBP2, LYST, MACF1, MAP4, MARCKS, MBNL2, MICAL2, MRC2, MT-CO1, MT-CO2, MT-CO3, MT-CYB, MT-ND3, MT-ND4, MT-ND4L, MT-ND5, MTATP6P1, MTCL1, MTND1P23, MXRA5, MXRA7, MYH9, MYL9, MYLK, MYO1D,
MYOF, NBL1, NFAT5, NID1, NPC2, NR2F2, NREP, NRP1, NT5E, NUCKS1, NUMA1, OSR2, PABPC1, PALLD, PAMR1, PBX1, PCBP2, PCDH18, PCOLCE, PDGFRB, PDLIM1, PIK3C2A, PIK3R1, PKIG, PLEC,
POLR2A, PPP1CB, PRELP, PRKCA, PRPF8, PSD3, PTGFRN, PTK7, PTPN14, RAI14, RHOA, RHOBTB3, RHOQ, RND3, RNF150, RPL23AP42, RPL27, RPL28, RPL37, RPL39, RPL4, RPL41, RPLP0, RPS11, RPS15A,
RPS16, RPS27, RPS4X, S100A6, S1PR3, SDCBP, SDK1, SEC23A, SEMA5A, SEPTIN11, SEPTIN6, SEPTIN9, SERPINE1, SERPINH1, SH3BGRL, SLC22A5, SLC5A3, SLC6A6, SLFN5, SMAD3, SNX9, SOCS5, SPOCK1, SPON2, SQSTM1,
SSC5D, SYNJ2, TAGLN, TAOK1, TAPBP, TBX3, TFPI, TGOLN2, THBS2, THY1, TIMP2, TIMP3, TLN1, TMBIM6, TMEM119, TMSB10, TMSB4X, TNC, TNFRSF19, TNPO1, TNS3, TPM2, TPM4, TPP1, TPT1,
TRAM1, TRAM2, TUBB2A, TWSG1, TXNIP, TXNRD1, UACA, UBC, UBR4, USP22, USP53, VASN, VGLL3, VIM, WNT5A, YWHAQ, ZBTB38, ZBTB4, ZEB1
